Set: sulpiride-1467
Species: Homo sapiens
Database: Harmonizome dataset CMAP Signatures of Differentially Expressed Genes for Small Molecules
Set type: small molecule perturbation
Association: gene-small molecule associations by differential expression of gene following small molecule perturbation
Measurement: gene expression by microarray

Increased expression (98):
N4BP3 GYG2 FLOT1 ATF7IP ANK1 HSD17B14 POLG GK3 EHMT2 SNHG14 RALGPS2 ZNF10 BTBD8 SCN10A ALDH4A1 PDE12 WNT16 TM2D1 HLCS ISG20 TTC28 CFAP45 PTPRS H2AC16 PPP6R2
ANKRD40 RNF122 APBA3 ALOX5 BUB1 YTHDC2 MYO1F PHOX2A FBXO21 ZFHX4 DDX51 EPHB2 TAB1 RAB3B TMEM209 PLCB3 ZNF85 SRRT RCAN3 NFAT5 AKAP13 UPK3B DNAI2 RBM48 TLE4
P2RY6 FBXO2 AP1S2 CLCF1 ATP10D NF1 PGBD5 BEGAIN CDK5R1 PTP4A3 ZNF76 OAS2 MGAT2 CFHR4 CRHR2 NR6A1 TTLL1 ZFP64 VPS13A GPR21 USP34 NPPA RIMS3 GNG3 PDHA2
TH FGFR1 PRODH AHDC1 HPCAL4 CACNA2D2 DSCAM ALPK1 MAST2 CYP2C9 LONRF3 IL2RG RNASE2 RFTN1 HNRNPA0 CLEC11A OLFML2A UNC93B1 CHRNA3 NPY4R CD82 SHFL HGF

Decreased expression (98):
ATP8B1 ZNF211 C19orf73 SERPINA5 XK WDR76 MON1B FAN1 PRRG2 SLC36A1 ELOVL4 SLC4A8 RAB3IL1 PMCH CAMK1 PPT2 LRP5 ZNF423 SLC38A12 CLDN15 CFD TRAPPC13 IDI2-AS1 LMNB2 INF2
TRPM4 LOC390998 LINS1 SLIT2 TSPAN5 USP19 FOXRED2 ANKFY1 FLRT3 C21orf91 HIRA FUZ TDRD1 PARD6B CCDC25 CALCOCO1 SMARCAL1 SMARCD3 ERN1 SPRYD7 RIN2 AKIP1 GPX2 DHRS11 PLEKHO2
NDUFAF7 RPH3AL GNG7 LMBR1L DGCR11 EPHA2 DYRK3 KDM5C CNGB3 GRTP1 TUT1 DDX6 TSPAN1 LIN7B BCL9 FBXO22 EYA2 FHIP2B FAM86C1P PTPRU SP1 PLEKHA6 TRAPPC14 TRMU BRAF
KYAT1 SLC26A6 PLD3 H2BC4 ZMYM1 SLC25A40 MFSD11 SOX12 TNKS2 SEMA4A PTBP2 VPS9D1 VPS39 HOXC13 TUBA3D BTF3P12 OXTR PRR14L RANGRF SMPD2 RBM41 RNF126P1 DUSP2
